Organism: Homo sapiens
Source: Enrichr library LINCS L1000 Chem Pert
Set type: genes differentially expressed after treatment with a drug or compound
Resource: https://clue.io/

Up-regulated or higher (12):
- BRCA2 (BRCA2 DNA repair associated)
- NR4A1 (nuclear receptor subfamily 4 group A member 1)
- CLINT1 (clathrin interactor 1)
- APEH (acylaminoacyl-peptide hydrolase)
- OCM2 (oncomodulin 2)
- CTBP2 (C-terminal binding protein 2)
- PRKG1 (protein kinase cGMP-dependent 1)
- BAIAP2 (BAR/IMD domain containing adaptor protein 2)
- ATXN2L (ataxin 2 like)
- PHKG2 (phosphorylase kinase catalytic subunit gamma 2)
- DHRS9 (dehydrogenase/reductase 9)
- CFLAR (CASP8 and FADD like apoptosis regulator)

Down-regulated or lower (30):
ABHD2, ACOX3, ADRA1A, ADRB2, ARHGEF18, CARD10, CASP2, CHN2, COPS8, CSTF1, DHRS2, DUSP3, EDA2R, HMGCS1, KBTBD2, LSR, NALF2, NPEPL1, PCMT1, PKLR, PPP1R14B, REEP4, RPA1, RPL18, RREB1,
SMARCA4, SOX11, TMCO1, TXNRD1, XK

Gene list: CPD001 MCF7 6H-practolol-10.0
